CPC006 MCF7 24H-BRD-K49371609-0.09
Homo sapiens, Enrichr library LINCS L1000 Chem Pert

Set type: genes differentially expressed after treatment with a drug or compound
Resource: https://clue.io/

Up-regulated or higher (240):
PLEKHH3 POLE2 HFE POLR1HASP BNIP3 DMWD MBD2 DAP ZWINT CAPG UBQLN2 DICER1 COLGALT2 PRKAG2 JPT2 KAT6A PRDM1 ALDH18A1 URI1 GSTM1 DKK3 REEP5 ABCF1 ASMTL ABCA5
ATRAID ATP6V1C1 LOC100499177 APOE MTCL1 EDN1 ARHGAP28 HSPB1 KCTD14 CCND1 NASP BNIP3L ARIH1 TAF1A IER3 ABI2 BMP10 CDC40 RAC2 SYK SLC14A2 FAIM ITCH PPIL2 DNAI2
E2F1 OR7A5 FAM153A ABCA6 PAX4 AKR1C3 EIF5B ZSCAN12 ZRSR2 ZPBP RENBP HNRNPAB FGF8 GOLGA2 ABCF2 EGR1 ZNRF4 CLN8 DGKG CCR9 GNA11 DNAJC24 CAPZA2 FGF5 ZNHIT1
EDEM3 ARHGAP19 KCNS3 TBC1D1 UBE2C PPP6R1 CKLF TAF4 FOXC2 CEP68 RBMS1 PAX8 APPBP2 PRDM4 CEP76 HCG4B CBX3 ATP2B1 LAMB4 ANKRA2 GRN CCDC30 LAMA5 LOX ABCA1
SPEN BCR ZNF430 ASIC2 TMEM59L HSPA13 ZNF84 SYNE2 PPP2R5D C1orf35 GINS2 BAHCC1 ARID5B FDFT1 C10orf95 ALG12 EPHX2 ZSCAN16 AP2S1 NPR1 PGGT1B ZNF516 SERPINA6 CCL5 ENSA
ATP2B4 LIG3 TMEM63A PTN EHMT1 ATXN2L PTPRC GMPPA PRPF18 ZP2 ITIH4 ARHGAP33 LY6E ENDOU CTBP2 MAB21L1 BTN2A2 DCTD PTK2B UTP25 BCL7C HTR2C ZNF93 DDIT4 ERCC5
ARID1A AQP1 CD44 BHLHE40 FZD3 ATP5F1D AP1S1 SRCAP CD244 GABRA3 CYP51A1 ZZZ3 SLC7A6 ATXN10 LAMB1 DDB1 CTNNAL1 FOXO1 SMNDC1 EPOR RTN3 H3C12 GNL3L KCND3 ARHGAP22
AKR1B1 PUS7L NALF2 ARHGAP35 WASHC3 NABP1 COMMD8 ARSD DYNLT1 ACOX3 CREB3L1 DDB2 TCERG1 CDC45 PGRMC1 CALM1 TOMM70 EBLN2 ZNF329 PDGFRA PCLAF TDRD3 PTMA CYLD CHD8
NUDT9 AURKA UTP14A DOC2B EN1 ITPR1 RAD51C ZNF839 KIF18B TMEM106C CLDN15 ATP11A GTSE1 KCNJ12 CCND2 IFT122 SH3BP5 OGFRL1 ATP2C1 BICD2 ALDH3A2 ADAM8 XRCC4 ZZEF1 PLCE1
NR4A2 HTR3A FAM149B1 TCL6 ZYX HLA-DRB4 CLU ATG9A CAPN10 MAPKBP1 ARHGEF12 COL4A6 HNRNPA3 MIA2 AVEN

Down-regulated or lower (285):
FRAT1, ARSL, CTTN, FOXO1, GCNT1, COASY, CDH18, BBLN, COL4A3, IER3IP1, DLX4, CMPK1, DLGAP5, C6orf62, HADHA, BAD, ADGRB3, GNAS, FLJ21369, PRR7, RAD54L2, OXCT1, AP3S2, ZNF132, MRM1,
MYL9, CCL22, WASF3, CLTC, ZNF669, H2BC5, AMBN, PLXND1, GNB5, ATP6V1D, BUB1, GFPT1, FOXO4, BACH1, ELMO1, CDC123, ARL3, ADK, EFCAB14, BCAR3, FLJ11292, ALDH4A1, CD47, DNM3, TWF2,
CD7, DBN1, FRAT2, DIAPH1, DMRT1, IKBKE, ACOX1, AICDA, CYLD, LSR, CD86, CHRDL1, ACTA1, RPN1, HESX1, CASKIN2, EP300, AKAP7, GFI1B, PTGER4, CD27, GABRG2, DTX3, PCM1, FGF18,
CDHR5, ANXA3, FGFR1, HROB, CDC14B, PUM2, GNPDA1, ATP8B4, CD81, CAMLG, DENND5A, DUSP3, IL17RC, LPCAT4, ANKRD27, BABAM2, SKIC8, ALDH2, ADSL, DEGS1, FBN1, CCT8L2, CAPNS1, DNAJA2, LSM6,
GABBR2, KRT10, GNB3, CCNC, ICAM3, ATXN7L1, GK, ADA, BECN1, JUN, NRAS, ATP9B, COL5A1, ACHE, QTGAL, CFDP1, APRT, ADGRE3, HS3ST3A1, DHX9, FXR2, SLCO5A1, GPRASP1, AMBRA1, CRB1,
GTF2A1, MOG, BCAP29, APAF1, OPLAH, CASP10, ELAVL1, EGFL7, TIAM1, ALMS1, IFNA2, FBXW7, ASB8, C2CD2, CNOT4, ASPHD1, GTPBP4, ADD3, ANKRD36BP2, ACAT2, EIF4G1, LAGE3, ADI1, CCDC144A, RAB5C,
HDLBP, MNAT1, EBP, INSIG1, FBXO11, FLOT1, B3GALT1, CD84, KIFBP, BAHD1, TRAPPC6A, DCAKD, EMC9, H2AC11, RETREG2, SATB1, COPS8, ABCC3, BMAL1, AKR1C1, FLAD1, DST, ATP6V0A1, CALR, PPIG,
CDT1, ZNF862, GRM4, ASGR1, APPBP2, ANKRD12, COPB2, ACTR5, EVX1, CENPN, GABRP, PRSS23, VEGFA, KRT8P12, DIMT1, COL4A6, ASS1, BCL6, GPR161, APLNR, IFRD1, ALDH3B1, DNAH17, CNOT8, GARRE1,
GABPB1-IT1, ABHD5, MVB12B, OTUB1, NOTCH1, TUBB6, GGTLC1, HK1, CHKB, P2RY13, CEP97, ARHGDIA, DNAJC4, STAT5B, ATP5MG, B4GALT7, ATP5PD, FBRS, NENF, ARPC4, ADAM20, CPNE3, ARIH2, CLN3, TFDP1,
PAFAH1B3, CEMP1, GPATCH3, DSE, CDC14A, ASB1, NUCB2, H2AC15, CALM1, DNASE2, PRUNE1, GLRA1, BTN3A1, ARL2BP, FUT2, WIPF2, CEBPB, CNDP2, GJB5, GAP43, ACOT13, DDX19A, CSNK1G2, RRN3, IL1B,
ASAH1, CSGALNACT2, OARD1, RPS6KA1, ADAM5, UTP25, FH, DMD, SHB, ATF7IP, CYB5B, DSP, ARMC8, PSME2, DUSP14, DUSP7, BCAT2, FBXW4P1, CDC16, TOR1A, AOAH, ADCY1, CACYBP, APBA3, PRB1,
ARSB, COA1, XPNPEP3, ELF5, CACNG2, ADO, PARP2, ALAD, GUCY1A2, ARMCX5
